oxybuprocaine-1476
Homo sapiens, Harmonizome dataset CMAP Signatures of Differentially Expressed Genes for Small Molecules

Set type: small molecule perturbation
Association: gene-small molecule associations by differential expression of gene following small molecule perturbation
Measurement: gene expression by microarray

Increased expression (100):
PIGC PVR STK4 OGA SLC25A44 TUBA3C QTGAL POLL CREM LOXL3 DTX2 RNF122 TBC1D17 RPS14 LRRC14 DDR1-DT WDR33 PORCN PGAP3 NR4A1 CA5BP1 NFKBIB ERMAP HLA-C EVA1B
PLA2G6 CDKN1C PROZ KCNIP1 PSG9 OTUD4 DNAJA4 SSBP3 SKIC8 SCD5 ARL4D ZFP36L2 ADORA3 REPS1 CLCF1 WDR62 MTCL2 OR2H2 ARHGDIG ARIH2 ZC3H13 GPLD1 LAMB3 PCBP3 ZNF324
CCDC71 SETD4 TJAP1 PDE3B WWTR1 CASP1 CD82 GNG3 OAS2 MID1 TMOD1 LRRFIP1 TAGLN3 LEFTY2 NF1 NF2 PRODH RNF19B IL36RN ARTN ALPK1 FBXL7 ACAA2 HOMER3 PGGHG
PTCRA SIGLEC7 NAA80 NRSN2 USP7 SLC30A3 TTC38 CACNA1H ASB1 CEACAM6 TCHH PLPP3 DHX34 GRB10 WSB1 MAP2K6 S100A8 HOXC10 RNF170 CDC25C TMPRSS15 ABHD18 ST3GAL5 PDGFRB NFAT5

Decreased expression (97):
- ACAD10 (acyl-CoA dehydrogenase family member 10)
- ACTG2 (actin gamma 2, smooth muscle)
- ALG12 (ALG12 alpha-1,6-mannosyltransferase)
- APOBEC3B (apolipoprotein B mRNA editing enzyme catalytic subunit 3B)
- BAK1 (BCL2 antagonist/killer 1)
- BATF (basic leucine zipper ATF-like transcription factor)
- C9orf40 (chromosome 9 open reading frame 40)
- CEMIP2 (cell migration inducing hyaluronidase 2)
- CHKB (choline kinase beta)
- CHST11 (carbohydrate sulfotransferase 11)
- CIDEC (cell death inducing DFFA like effector c)
- CLCN5 (Cl-/H+ antiporter 5)
- CLCN6 (Cl-/H+ antiporter 6)
- CLDN15 (claudin 15)
- CPTP (ceramide-1-phosphate transfer protein)
- CYP27B1 (cytochrome P450 family 27 subfamily B member 1)
- DCUN1D2 (defective in cullin neddylation 1 domain containing 2)
- DGAT1 (diacylglycerol O-acyltransferase 1)
- DUSP2 (dual specificity phosphatase 2)
- DYRK3 (dual specificity tyrosine phosphorylation regulated kinase 3)
- EDC4 (enhancer of mRNA decapping 4)
- EMSY (EMSY transcriptional repressor, BRCA2 interacting)
- ERO1A (endoplasmic reticulum oxidoreductase 1 alpha)
- FAAP24 (FA core complex associated protein 24)
- FAN1 (FANCD2 and FANCI associated nuclease 1)
- FARP1 (FERM, ARH/RhoGEF and pleckstrin domain protein 1)
- FOCAD (focadhesin)
- FOXN2 (forkhead box N2)
- FUZ (fuzzy planar cell polarity protein)
- GABRB2 (gamma-aminobutyric acid type A receptor subunit beta2)
- GAMT (guanidinoacetate N-methyltransferase)
- GIT1 (GIT ArfGAP 1)
- GJA1 (gap junction protein alpha 1)
- GNAZ (G protein subunit alpha z)
- GNG4 (G protein subunit gamma 4)
- H2AC13 (H2A clustered histone 13)
- H2BC4 (H2B clustered histone 4)
- IL22 (interleukin 22)
- IRF6 (interferon regulatory factor 6)
- ITGA2 (integrin subunit alpha 2)
- KCNK15 (potassium two pore domain channel subfamily K member 15)
- KLF7 (KLF transcription factor 7)
- KLHL25 (kelch like family member 25)
- LRIG2 (leucine rich repeats and immunoglobulin like domains 2)
- LYPLA2P1 (LYPLA2 pseudogene 1)
- MAFG (MAF bZIP transcription factor G)
- MAP9 (microtubule associated protein 9)
- MCOLN3 (mucolipin TRP cation channel 3)
- MED15 (mediator complex subunit 15)
- MED9 (mediator complex subunit 9)
- MEFV (MEFV innate immunity regulator, pyrin)
- MEIS2 (Meis homeobox 2)
- MINDY3 (MINDY lysine 48 deubiquitinase 3)
- MUL1 (mitochondrial E3 ubiquitin protein ligase 1)
- NDRG1 (N-myc downstream regulated 1)
- NFKBIE (NFKB inhibitor epsilon)
- NUP62CL (nucleoporin 62 C-terminal like)
- PIK3R2 (phosphoinositide-3-kinase regulatory subunit 2)
- PRPH (peripherin)
- PRR14L (proline rich 14 like)
- PRSS16 (serine protease 16)
- PSTPIP2 (proline-serine-threonine phosphatase interacting protein 2)
- RAC3 (Rac family small GTPase 3)
- RCOR3 (REST corepressor 3)
- SERPINA5 (serpin family A member 5)
- SGK1 (serum/glucocorticoid regulated kinase 1)
- SLC35C1 (solute carrier family 35 member C1)
- SLC39A1 (solute carrier family 39 member 1)
- SLC4A8 (solute carrier family 4 member 8)
- SMPD2 (sphingomyelin phosphodiesterase 2)
- SPIDR (scaffold protein involved in DNA repair)
- STARD3 (StAR related lipid transfer domain containing 3)
- SYCP2 (synaptonemal complex protein 2)
- SYNGR3 (synaptogyrin 3)
- TBX19 (T-box transcription factor 19)
- THNSL1 (threonine synthase like 1)
- THRAP3 (thyroid hormone receptor associated protein 3)
- TMEM267 (transmembrane protein 267)
- TMEM53 (transmembrane protein 53)
- TRPM4 (transient receptor potential cation channel subfamily M member 4)
- USP36 (ubiquitin specific peptidase 36)
- VEGFB (vascular endothelial growth factor B)
- VIPR1 (vasoactive intestinal peptide receptor 1)
- VPS33A (VPS33A core subunit of CORVET and HOPS complexes)
- ZBED8 (zinc finger BED-type containing 8)
- ZDHHC18 (zDHHC palmitoyltransferase 18)
- ZFHX3 (zinc finger homeobox 3)
- ZNF205 (zinc finger protein 205)
- ZNF211 (zinc finger protein 211)
- ZNF227 (zinc finger protein 227)
- ZNF276 (zinc finger protein 276)
- ZNF423 (zinc finger protein 423)
- ZNF428 (zinc finger protein 428)
- ZNF442 (zinc finger protein 442)
- ZNF571 (zinc finger protein 571)
- ZNF675 (zinc finger protein 675)
- ZNF816 (zinc finger protein 816)
